# CAG Length-Dependent Genes In 6 Mon Mouse Cortex PMID26900923

Organism: Homo sapiens
Source: Enrichr library HDSigDB Human 2021
Set type: gene signatures collected for Huntington's disease research
Resource: https://www.hdinhd.org/

Genes (1671):
AARS2, ABCA2, ABCA7, ABCA8, ABCB8, ABCD4, ABCG4, ABHD13, ABHD14B, ABHD3, ABI2, ABI3BP, ABL1, ABL2, ABR, ACADM, ACADS, ACADVL, ACAT2, ACOT1, ACOT2, ACOT7, ACP1, ACP6, ACSL3,
ACSL6, ACSS2, ACTL6B, ACTR10, ACTR3B, ACVR1, ACVR1C, ACY3, ADAM15, ADAM23, ADAM33, ADAMTS1, ADAMTS10, ADAMTS2, ADAMTS20, ADAMTSL4, ADARB1, ADCK5, ADCY2, ADGRG2, ADGRG6, ADGRL2, ADGRL4, ADORA2A, AFMID,
AGAP1, AGFG2, AGMAT, AHCYL1, AIF1, AIM2, AIRE, AK8, AKAP11, AKAP8L, AKT1, ALDH3A2, ALDOC, ALOX12B, ALOXE3, ALPK3, AMIGO1, ANAPC2, ANAPC5, ANGPTL2, ANKK1, ANKRD24, ANKRD27, ANKRD63, ANLN,
ANO3, ANP32B, ANTKMT, ANXA5, ANXA9, AP1G2, AP1S1, AP3B2, APBB1IP, APEH, APOD, APOL1, APOL2, APOL3, APOL4, APOLD1, APP, ARC, ARF3, ARG2, ARHGAP23, ARHGAP24, ARHGAP42, ARHGDIA, ARHGDIG,
ARHGEF1, ARHGEF10, ARHGEF17, ARHGEF9, ARL10, ARL5B, ARL5C, ARL6IP5, ARL8B, ARMC1, ARMCX5-GPRASP2, ARNT, ARPP19, ARPP21, ARR3, ARRDC1, ARRDC3, ARSA, ARSB, ASCC2, ASH2L, ASL, ASPH, ASPNAT, ASTN2,
ATAD2B, ATAT1, ATF3, ATF4, ATF6, ATG16L2, ATG2A, ATG9A, ATG9B, ATL2, ATP10D, ATP11A, ATP13A1, ATP1A1, ATP1B1, ATP2A1, ATP2A2, ATP2B1, ATP2B2, ATP6V0E2, ATP6V1C1, ATP6V1G2, ATP8B2, ATXN2L, ATXN7L3B,
AVPI1, AZIN1, B3GALT1, B3GAT1, B3GNT2, BAALC, BACE2, BATF3, BCAT1, BCL2A1, BDNF, BEAN1, BEGAIN, BEND7, BHLHE22, BHLHE40, BHLHE41, BICRA, BIN2, BLOC1S3, BLOC1S6, BNIP2, BNIP5, BRCA1, BRF1,
BRK1, BRWD1, BTBD8, BZW1, C1QA, C1QC, C1QTNF1, C2CD4C, CA10, CA12, CA2, CACNA2D3, CACNG3, CALCOCO1, CALM1, CALM2, CALM3, CALU, CAMK2A, CAMK2B, CAMK2N1, CAMK4, CAMKK2, CAMSAP3, CAMTA1,
CAP1, CAP2, CAPN3, CARD19, CARHSP1, CARMIL3, CARNS1, CARS2, CARTPT, CASKIN2, CATSPER3, CBFA2T2, CBX4, CBX7, CC2D1A, CCDC127, CCDC13, CCDC134, CCDC22, CCDC3, CCDC71, CCN2, CCN4, CCNG1, CCNL2,
CCP110, CCT8L1P, CCT8L2, CD37, CD4, CD6, CD81, CD82, CDC42BPB, CDC42EP1, CDC42EP3, CDC42SE2, CDH2, CDH20, CDK10, CDK17, CDK19, CDK5R1, CDK7, CDKN1A, CDS1, CELF4, CELSR3, CENPB, CENPT,
CEP131, CEP250, CEP76, CEROX1, CFAP20DC, CFAP410, CFAP92, CGA, CGN, CGREF1, CHD3, CHD4, CHD5, CHDH, CHGA, CHGB, CHN1, CHRM3, CHRM4, CHRNA10, CHRNB1, CHST1, CHST11, CHST4, CHUK,
CIART, CILK1, CINP, CLASRP, CLCN1, CLCN7, CLDN12, CLDN14, CLEC5A, CLIC3, CLIC5, CLN8, CLPTM1L, CLTC, CLU, CMC4, CMTM3, CNKSR2, CNNM3, CNOT10, CNOT6L, CNST, CNTN2, CNTN6, CNTNAP3,
CNTNAP3B, CNTNAP3C, CNTNAP4, COBLL1, COL11A1, COL12A1, COL16A1, COL20A1, COL28A1, COL2A1, COL4A2, COL5A3, COL6A2, COLGALT1, COMMD7, COPS7B, COQ10B, COQ6, CORO1B, CORO2B, CORO7, CPLX1, CPLX2, CPLX3, CPNE5,
CPNE9, CPOX, CPT1C, CRABP2, CRACD, CRACDL, CREBZF, CRHBP, CRIP2, CRISPLD2, CRTC1, CRYBB1, CRYZL2P, CSF1R, CSF2RA, CSH1, CSH2, CSHL1, CSNK1G3, CSRNP1, CTDSPL2, CTNNA1, CTPS1, CTSF, CTSS,
CTXN1, CTXN2, CUEDC1, CUL3, CUL7, CUX1, CX3CL1, CX3CR1, CYB5B, CYB5R4, CYP27A1, CYP2J2, CYP51A1, CYTH1, CYTH4, CZIB, DAB1, DAGLB, DANCR, DCAF10, DCLK1, DCLK2, DDC, DDIT3, DDIT4L,
DDX19A, DDX19B, DDX39B, DDX5, DEK, DENND1A, DENND5B, DENND6B, DESI1, DGAT1, DGAT2L6, DGKA, DGKB, DGKZ, DHCR24, DHCR7, DHRS1, DHX57, DIAPH2, DIO2, DIP2A, DIRAS2, DIXDC1, DKKL1, DLG5,
DLGAP1, DMAP1, DMGDH, DMRT2, DMWD, DNAJC2, DNAJC21, DNAJC5, DOCK6, DOCK9, DPP10, DPY19L1, DPYD, DPYSL4, DRC3, DRD1, DRD2, DSEL, DTWD2, DTX3, DUS2, DUS3L, DUSP1, DUSP14, DUSP15,
DUSP18, DUSP5, DUSP6, DUSP7, DVL1, DVL1P1, DYNC1I2, DYNLL1, DZIP1, E2F2, EBF4, EBPL, ECE2, ECH1, ECHDC2, EDA2R, EEF2, EEFSEC, EFCAB15P, EFCAB5, EFHD2, EGR1, EGR2, EGR3, EHMT2,
EIF4E2, ELAVL3, ELMO2, ELOVL4, EMC4, EMC7, EMC9, EMID1, EMILIN2, EML1, ENC1, ENDOU, ENKUR, ENO2, ENPP6, EPB41L5, EPHX1, ERBIN, ERC2, ERGIC3, ERI2, ERLIN1, ESRRG, ETF1, ETNK2,
ETV3, EVI2A, EVI5L, EWSR1, EXD2, EXOC7, EXOSC10, FA2H, FAAH, FADS1, FAH, FAHD2A, FAHD2B, FAM124A, FAM13C, FAM149B1, FAM168B, FAM171B, FAM193B, FAM219B, FAM234A, FAM3A, FAM43A, FAM81A, FANCC,
FANCG, FARP1, FARP2, FAT3, FBF1, FBL, FBXL6, FBXO22, FBXO33, FBXO41, FBXO45, FBXW7, FCGR1A, FCGR1BP, FCGRT, FDFT1, FERMT2, FEZ2, FGF1, FGF10, FGF12, FGF3, FGF9, FHIP1B, FHL1,
FIBP, FILIP1L, FIRRE, FKBP14, FKBP15, FLII, FLOT1, FLOT2, FLT3LG, FMN1, FMO1, FNIP1, FOLH1, FOLH1B, FOLR1, FOS, FOSL2, FOXO4, FOXRED2, FRAT1, FRAT2, FRMD4B, FSD1, FST, FUS,
FUT2, FUT2BP, FUZ, FYCO1, FZD10-AS1, FZD3, G6PC3, GABBR1, GABRA1, GABRA4, GABRB2, GABRD, GAD1, GADD45B, GALNT11, GALNT4, GALNT6, GALNTL6, GALT, GAS2L2, GAS5, GCDH, GCNT4, GDAP2, GDF10,
GDPD5, GEMIN7, GFRA2, GGA1, GGNBP2, GH1, GH2, GHITM, GIMAP6, GJB1, GJC2, GJD2, GLRB, GLRX2, GLUL, GMPPA, GNA15, GNAI2, GNAO1, GNB5, GNG10, GNG11, GNG12, GNG8, GOLGA1,
GOLT1A, GPAA1, GPC5, GPD1, GPD2, GPI, GPR137, GPR137C, GPR153, GPR158, GPR6, GPR83, GPRASP2, GRB14, GRB2, GRIA4, GRK4, GRK6, GRM2, GRM3, GRM4, GRM8, GRN, GSG1L, GSK3B,
GSTM1, GSTM2, GSTM3, GSTM4, GSTM5, GSTT1, GTF2I, GTF3C1, GTF3C2, GTF3C5, GUCY1A1, GUCY1B1, GUCY2GP, GUF1, GUK1, GZF1, H2AC4, H2AC8, H2AJ, HABP4, HADHA, HAGHL, HAPLN1, HAPLN4, HARS2,
HCLS1, HCN3, HECW2, HEXB, HEY1, HHATL, HHIP, HIGD1A, HIP1R, HIPK3, HIPK4, HJV, HK1, HLF, HMGB3, HMGCR, HNRNPA1, HNRNPA1L2, HNRNPA1L3, HNRNPD, HNRNPM, HNRNPUL1, HOOK2, HPCA, HPGD,
HRAS, HRC, HRH3, HSD17B7, HSF1, HSP90AA1, HSP90AA4P, HSP90AB1, HSP90AB3P, HSP90B1, HSP90B2P, HSPA14, HTR1B, HTR2A, HTR4, HTRA2, HTRA3, HTT, IAH1, IER3, IGSF9B, IL12RB1, IL17RB, IL33, IL7R,
IMPG1, INA, INAFM2, INAVA, INF2, ING4, INHBA, INKA2, INPP5J, INSIG1, INSYN2A, INTS1, INTS4, IP6K1, IPCEF1, IRF7, IRGM, ITFG1, ITGA8, ITGAM, ITGB4, ITPKA, IZUMO4, JAKMIP2, JOSD1,
JSRP1, KALRN, KCNA1, KCNAB1, KCNAB3, KCNB1, KCNB2, KCNC1, KCNC3, KCND2, KCNE2, KCNE4, KCNH1, KCNH4, KCNH5, KCNH7, KCNIP1, KCNIP2, KCNIP3, KCNJ10, KCNJ13, KCNJ9, KCNMA1, KCNQ5, KCP,
KCTD1, KCTD16, KCTD6, KDM7A, KEAP1, KIAA0513, KIAA1217, KIAA1549L, KIF1A, KISS1R, KLC4, KLF10, KLHL17, KLHL4, KLHL5, KNDC1, KPNA3, KPNB1, KPTN, KRABD3, KRAS, KRT9, L1CAM, L3MBTL3, LAD1,
LAMP5, LAPTM5, LARGE1, LARP4, LCN2, LCP1, LDHB, LEFTY1, LEFTY2, LEMD1, LENG8, LEPROTL1, LETM2, LGALS8, LGI2, LGI4, LGR6, LIMK2, LINGO1, LINGO3, LIPE, LIPT2, LONP1, LPCAT2, LPGAT1,
LRATD1, LRP12, LRRC10B, LRRC32, LRRC34, LRRC42, LRRC45, LRRC57, LRRC59, LRRN1, LRTM2, LRWD1, LSM12, LSP1, LTBP4, LUC7L, LYNX1, LYNX1-SLURP2, LYZL4, MACO1, MACROD1, MAF1, MAFF, MAG, MAL,
MAN1A2, MAN1B1, MAN2C1, MAP3K14, MAP3K4, MAP4K1, MAP4K2, MAP4K4, MAP6D1, MAPK1, MAPK10, MAPK12, MAPK3, MAPK4, MAPK6, MAPK8, MAPK8IP2, MAPK9, MARCHF2, MARCHF8, MARCKS, MAS1, MAST1, MAT2B, MATK,
MCHR1, MDFIC2, MDH1, MED12, MED13L, MED14, MED16, MED24, MEDAG, MEGF11, MEGF8, MEST, METRNL, METTL26, MFAP1, MFAP3L, MFN1, MGAT1, MGAT3, MIB2, MICOS10-NBL1, MIEF1, MIEF2, MIF4GD, MIGA2,
MINDY1, MLF2, MLST8, MMP17, MMP23B, MOBP, MORN4, MOV10, MPEG1, MPND, MPP3, MRGPRE, MRPL19, MRPS10, MSANTD1, MSANTD2, MSLNL, MSMO1, MSRB2, MSTO1, MTA3, MTCP1, MTPN, MTURN, MTUS2,
MUS81, MVD, MXD1, MXRA7, MYBPC3, MYD88, MYH7, MYL4, MYL6B, MYLK3, MYO5C, N4BP2L1, NAA30, NACAD, NAF1, NAGK, NAP1L1, NAPA, NBL1, NCAM1, NCAN, NCKAP1, NDE1, NDRG3, NDRG4,
NDST3, NECAB2, NECAB3, NEFH, NEFM, NELL1, NEMP2, NENF, NEO1, NETO2, NEU2, NEU4, NEURL1, NEURL4, NEXN, NFE2L1, NFE2L3, NFIL3, NFYA, NGEF, NHEJ1, NIPAL3, NISCH, NKAP, NKIRAS1,
NKX2-8, NLK, NMBR, NOD1, NOL10, NOL8, NOP14, NOP58, NOTUM, NPR2, NPTN, NPTX2, NPY, NR1H2, NR4A2, NRBP2, NRCAM, NRG3, NRIP3, NRL, NRN1, NRN1L, NRXN3, NSDHL, NSG1,
NT5C, NT5DC3, NTHL1, NTM, NTSR1, NUDT13, NUDT17, NUDT3, NUFIP1, NUMA1, NUP50, NUP93, NUPR1, NXF2, NXF2B, NYAP1, OBSCN, OCEL1, ODC1, ODF4, OLFM1, OLIG1, OLIG2, ONECUT2, OPCML,
OPRD1, OR4D1, ORC2, OSBP, OSBPL5, OSBPL8, OTOF, OTOP2, OTUD3, OTUD7B, P2RX7, P2RY13, P4HA3, PABPN1, PACS2, PACSIN1, PACSIN2, PAFAH1B3, PAK1, PAK5, PALD1, PALM, PANK3, PANK4, PANX2,
PAPSS1, PARP12, PARP4, PARPBP, PAXIP1, PCBP3, PCBP4, PCCB, PCDH10, PCDH11X, PCDH11Y, PCDH17, PCDH8, PCDHAC1, PCDHGA9, PCDHGC5, PCED1A, PCK2, PCP4, PCP4L1, PCSK2, PCYT1B, PDE10A, PDE1B, PDE3B,
PDE4D, PDE5A, PDE7B, PDE8A, PDE8B, PDP1, PDPK1, PDPK2P, PDPN, PDYN, PDZD7, PDZD8, PDZRN4, PENK, PER1, PEX5L, PEX6, PFAS, PHC1, PHF1, PHF21A, PHTF2, PIANP, PIGO, PIK3CA,
PIK3CD, PITPNA, PITPNM1, PJA2, PKD1L3, PKD2, PKD2L1, PKN1, PKN2, PKN3, PKNOX2, PLAUR, PLCB1, PLCB4, PLCXD2, PLD1, PLD2, PLD4, PLEKHA2, PLEKHB1, PLEKHG1, PLEKHM2, PLEKHO1, PLEKHO2, PLK2,
PLK5, PLP1, PLPP2, PLPP3, PLPPR3, PLSCR3, PLXNA3, PLXNB3, PMEPA1, PMP22, PNKD, PNMA3, PNPLA6, POC1B-GALNT4, POFUT1, POFUT4, POLN, POLR2A, POLR2M, POLR3A, POMT1, PON2, PPARGC1A, PPIG, PPM1L,
PPME1, PPOX, PPP1CA, PPP1CB, PPP1R14A, PPP1R1A, PPP1R1B, PPP1R3C, PPP2CA, PPP2R3A, PPP3CA, PPP3R1, PPP4R4, PRADC1, PRDM4, PRDM8, PRKAR1B, PRKCA, PRKCB, PRKCE, PRKCQ, PRKN, PRMT8, PROCA1, PRPF40B,
PRRC2A, PRRG1, PRRT2, PRSS22, PRSS23, PSAT1, PSIP1, PSMD3, PSME3, PTCD1, PTCH1, PTCH2, PTGFRN, PTGS2, PTMS, PTN, PTPA, PTPDC1, PTPN7, PTPRVP, PTS, PXN, QARS1, QDPR, QKI,
QSOX1, R3HDM1, RAB10, RAB1A, RAB24, RAB3B, RAB3C, RAB6B, RAB9B, RACGAP1, RACK1, RADIL, RAG1, RANBP2, RANBP6, RAP1GDS1, RASAL1, RASD2, RASGRF2, RASGRP1, RASGRP2, RASL11B, RASSF3, RBBP7, RBFOX1,
RBFOX3, RBL2, RBM20, RBM28, RBM5, RCAN2, RDM1, RDX, REEP1, RELN, REXO1, RFLNB, RFX1, RFX7, RGL2, RGS13, RGS2, RGS20, RGS4, RGS7, RGS7BP, RGS8, RGS9, RGSL1, RHBDD3,
RHOBTB2, RIC8A, RIF1, RIMKLB, RMND5A, RNASE4, RNF112, RNF115, RNF123, RNF135, RNF139, RNF151, RNF185, RNF215, RNF43, RNGTT, RNPEP, RORB, RPL31, RPL37, RPL39, RPL8, RPLP2, RPRD1B, RPRM,
RPS15, RPS20, RPS26, RPS26P11, RPS5, RPS6KB2, RPUSD3, RRAGD, RSPO1, RSRP1, RSU1, RTN2, RTN3, RTN4, RTN4R, RUFY1, RYR1, S100A13, S100B, S100PBP, SAFB2, SALL2, SAMD14, SAMD8, SAMHD1,
SAMM50, SAP30L, SAT2, SBF2, SBK3, SBNO1, SC5D, SCAMP1, SCAMP5, SCAP, SCAPER, SCARA5, SCART1, SCD, SCG2, SCML4, SCN1A, SCN1B, SCN3B, SCN4B, SCRIB, SCTR, SCUBE1, SDCBP2, SDCCAG8,
SDF4, SEC14L1, SEC61A1, SEC61A2, SELENOI, SELENON, SELPLG, SEMA4A, SEMA6C, SEMA7A, SENP2, SEPTIN5, SEPTIN7, SERPINA3, SERPINB6, SERPINI1, SERTAD1, SESN2, SFMBT2, SFRP1, SGCB, SGK2, SGTB, SH3BGRL2, SH3RF2,
SHARPIN, SHISA4, SHROOM1, SHROOM2, SIAH2, SIK1, SIN3A, SIPA1L1, SIRT2, SIRT7, SKAP2, SKIL, SLC13A1, SLC16A1, SLC17A5, SLC18B1, SLC1A2, SLC23A2, SLC23A3, SLC24A2, SLC24A3, SLC25A25, SLC25A27, SLC25A41, SLC26A11,
SLC27A1, SLC28A1, SLC2A5, SLC34A3, SLC35C1, SLC35E1, SLC35E2A, SLC35E2B, SLC39A10, SLC39A14, SLC44A2, SLC45A3, SLC4A11, SLC4A3, SLC4A4, SLC4A5, SLC6A15, SLC6A17, SLC6A3, SLC75A1, SLCO1C1, SLIT1, SLITRK5, SLITRK6, SLMAP,
SLU7, SMAD7, SMARCA1, SMARCD1, SMC2, SMIM10, SMIM10L1, SMIM10L2A, SMIM10L2B, SMIM41, SMYD2, SNAI3, SNAP25, SNAPIN, SND1, SNRNP70, SNX11, SNX15, SNX22, SNX32, SORBS2, SPARCL1, SPART, SPATA32, SPATS2,
SPCS3, SPG7, SPIRE1, SPIRE2, SPO11, SPR, SPTY2D1, SQLE, SREBF1, SRGAP2, SRP19, SRRT, SRSF11, SRSF5, SRSF6, SRXN1, SSC5D, SSPOP, SSR4, SSTR1, SSTR2, ST3GAL5, ST6GALNAC3, ST6GALNAC6, STAC2,
STARD10, STARD4, STARD8, STAT1, STAT6, STK16, STK32C, STK35, STK38, STX16, STX1B, STXBP1, STXBP6, SUGP1, SUGP2, SUSD2, SV2B, SYNC, SYNGR1, SYNPO, SYNPR, SYT1, SYT11, SYT12, SYT2,
SYTL1, SYTL5, TACC2, TAF15, TAF1D, TAFA1, TAFA2, TAGLN2, TATDN3, TBC1D30, TBC1D8, TBC1D9B, TBKBP1, TCAP, TCEA2, TCF12, TCF19, TCF7, TCTN3, TEDC1, TEKTL1, TELO2, TESC, TEX52, TFAP2D,
TFDP1, TFDP3, TFR2, TGFB2, THEM6, TIA1, TIMP3, TIPARP, TJP2, TLCD4, TLN1, TMC3, TMC6, TMCC2, TMCC3, TMED1, TMEM119, TMEM121B, TMEM127, TMEM128, TMEM131L, TMEM141, TMEM144, TMEM14A, TMEM150A,
TMEM177, TMEM184C, TMEM200B, TMEM200C, TMEM210, TMEM231, TMEM278, TMEM40, TMEM64, TMEM72, TMEM80, TMEM97, TMOD1, TMPRSS5, TMTC1, TMTC2, TNFRSF12A, TNFRSF25, TNIP2, TNKS2, TNNC1, TNNI1, TNS3, TOGARAM1, TOMM20,
TOMM40L, TOMM70, TONSL, TP53I11, TPM1, TPP2, TPPP, TPRG1L, TRAPPC14, TREM2, TREML1, TRIB1, TRIM37, TRIM44, TRIM54, TRIM59, TRMT9B, TRMU, TRPC2, TSC2, TSNAX, TSPAN11, TSPAN2, TSPAN5, TSPAN7,
TSPYL5, TTC19, TTC3, TTL, TTLL11, TTLL7, TTPAL, TTYH1, TUBA8, TUBB, TUBD1, TXNRD2, TYK2, TYRO3, UBA7, UBASH3B, UBE2F, UBE2G1, UBE2N, UBE2NL, UBR7, UBTF, UBXN2A, UCK2, UCKL1,
UGCG, UGT8, UIMC1, UNC13D, UNC93B1, UPB1, URB2, UROS, USP11, USP2, USP30, USP42, USP46, USP48, UTP4, UTS2, UXS1, VAMP1, VAMP2, VARS2, VAV3, VDAC1, VGLL4, VHL, VILL,
VIM, VIP, VMAC, VMP1, VPS35L, VPS8, VSIG2, VSNL1, VWA5B2, WDR13, WDR26, WDR59, WDR83, WDSUB1, WFIKKN1, WFS1, WIF1, WIZ, WNK4, WNT10B, WNT3, WRNIP1, WSB1, WT1, WWP1,
XAF1, YPEL1, YPEL2, YPEL5, YWHAH, YWHAZ, ZBTB1, ZBTB9, ZC3H7B, ZCCHC12, ZCCHC18, ZCCHC24, ZCCHC7, ZDHHC1, ZDHHC14, ZDHHC6, ZDHHC9, ZER1, ZFAS1, ZFP57, ZFR2, ZFYVE28, ZGPAT, ZKSCAN1, ZMAT4,
ZMYND11, ZNF148, ZNF207, ZNF281, ZNF341, ZNF462, ZNF488, ZNF513, ZNF524, ZNF532, ZNF689, ZNF692, ZNF706, ZNF76, ZNF780A, ZNF780B, ZRANB1, ZRSR2, ZRSR2P1, ZSWIM5, ZSWIM6

Study: PMID:26900923
